TIGD6
Homo sapiens, CM4AI KOLF21J CRISPRi Gene Perturbation Atlas, Harmonizome

Up-regulated genes (218):
AANAT, ABCE1, ABCG2, ABLIM3, ABRA, ACKR3, ACP7, ACTL10, ADGRF5, ADH1A, ALX3, ANKRD2, AOC1, APBB1IP, AQP9, ARSD, ARX, ATOH1, BARX2, BPI, BRDT, BTBD16, C11orf91, C1QL1, C20orf203,
C8orf90, CABP5, CALML6, CAMK2A, CAPSL, CATSPERH, CCDC154, CCNA1, CD1C, CD70, CDH10, CHI3L2, CHORDC1, CHRD, CHRFAM7A, CHRM4, CHRND, CHRNG, CHSY3, CIART, CKM, CLEC18B, CLPSL1, CNTD1, CPNE6,
CREB3L3, CRTAC1, CRYAA, CRYBB2, CYP3A43, DAP, DCAF12L1, DIPK2B, DOK2, DPH3, DPRX, DUSP9, EFCAB12, EIF4G2, ENTPD8, EPPIN, ETV2, F11, FAM161B, FAM240A, FAM3D, FCMR, FOSB, FRS3, FUT6,
GALNT9, GDF6, GINS2, GLDN, GLUD2, GNRHR, GPR52, GRIA2, HCFC1, HEMGN, HES2, HP1BP3, HPCA, HTR3C, IFITM10, IGIP, IGSF22, IHO1, IL11, IL2RA, INHA, KCNA2, KCNA5, KIF4B, KLF1,
KLHL34, KLK2, KLK5, KPNA7, KRT86, LCP1, LINGO3, LIX1, LOC112694756, LRRTM2, LY6K, MAGED4, MAGIX, MAP3K7CL, MAPT, MATCAP2, MPC1L, MREG, MRPS18B, NHLRC4, NKD2, NLRP2, NOTUM, NPTX2, NQO2,
NRF1, NUPR1, NWD1, NYX, OPRK1, OR2B6, OR3A1, OR7A17, PAK2, PARP10, PAX9, PCDHB12, PCDHB4, PCDHGA7, PCDHGB2, PCDHGC4, PEX12, PITX2, PLSCR1, PMP2, PNLIPRP1, PNRC2, POLD1, PON1, POU3F4,
PPCS, PRB2, RD3, RDH16, RGPD4, RHOXF2, RNASE11, RNASEH1, RNF113B, RNF20, RTRAF, SBK3, SBSN, SIK3, SLC13A1, SLC16A6, SLC17A3, SLC26A4, SLC36A2, SLC52A1, SLC5A12, SLC6A19, SLC6A2, SMIM22, SMPD3,
SOST, SPATA32, SPCS2, SPHK1, SSX3, STAP1, SYT15, TBC1D21, TBXAS1, TDRD6, TERB1, TGM6, TMC2, TMED6, TMEM132D, TMEM89, TNFSF10, TPPP, TPPP2, TPSB2, TTC8, UBE2H, UBE2U, UCP3, UGT1A8,
VIT, VN1R1, VPS13A, WNT8B, WSCD2, YIPF7, YRDC, ZBTB47, ZC3H12D, ZFP69B, ZFYVE16, ZKSCAN4, ZNF214, ZNF705D, ZNF804B, ZNF837, ZPBP, ZSCAN4
